Organism: Homo sapiens
Source: BioGRID ORCS
Library: Avana (CRISPRn, knockout, Cas9)
Format: Pool, negative selection
Genes scored: 17670
Analysis: CERES
Hit criterion: Score.2 (FDR) < 0.05
Study: Meyers RM (2017), PMID 29083409

Hits (1702):
POLR2L RAN TBC1D3C RRM2 SS18L2 RPS20 YRDC SCAP DPAGT1 NIP7 FAU PSMD14 BUB3 ATP6V1B2 RNGTT GINS2 DYNLRB1 CHAF1B MYC EEF2 DONSON POLR2J POLR1C RPL37 RACK1
BRF2 KIF11 RPS29 SARS1 SBDS WEE1 SNRNP200 RPP21 SNRPD1 PSMD7 YARS1 RPL23 DDB1 PSMB3 RPL24 NCAPG FARSB RNPC3 RPL12 COPS6 POLR3A ZPR1 UTP15 VCP RPS11
WDR18 CDC123 SNAPC1 TARS1 ESPL1 WDR82 DBR1 ANKLE2 SNRPF ATP6V1F TXNL4A RPS9 PLK1 PSMA6 TAMM41 PRELID1 LONP1 PRPF19 NCBP2 TUBB DDX49 TIMM10 PAFAH1B1 WDR43 PRPF38B
GUK1 MASTL HAUS1 INTS3 RPL9 PSMA3 PUF60 RFC3 ATP6V0C POP5 LRR1 RPP40 PSMB4 CDK7 CCT4 AIRIM CDC45 POLR3H KPNB1 SRBD1 MED30 CDCA8 RPL27 SRSF2 MMS22L
SFPQ EMC3 COPS5 RPL4 H3C15 POLR2I CDC16 BUD31 EXOSC6 SF3A1 NUDT21 ATP6V1A RUVBL1 FBL TIMELESS SNRPD2 TRMT112 RPL8 NEDD1 RPL7 UTP4 TBC1D3H LUC7L3 TINF2 TOP2A
RPS19 CCT3 PSMB6 BRIX1 PSMB5 CDC27 PSMA1 ETF1 EIF2S1 MIS18A U2AF2 COG3 POLE2 AARS1 SRSF3 COPA RPL32 MTREX DDX41 SF1 AFG2B PSMA5 HNRNPK PCBP2 EIF3G
TAF6 SNAPC5 ORC6 NUP43 DNAJC17 KARS1 SPC24 TRAPPC1 ZMAT2 COPB1 THAP1 PRPF8 SAE1 VPS25 PFDN2 LSM2 CIAO3 SNRPE POLR2B WDR74 RPAP1 CPSF4 SRP14 RPL11 EIF1AD
CIAO2B CENPW HYOU1 CCNA2 VARS1 SMU1 WDR7 DDX55 PSMD4 MCM7 SF3B5 NOL6 DDX56 BIRC5 PPA1 COPB2 TONSL XRCC6 RPL19 CDC20 RPL14 ANAPC11 LYRM4 RPLP0 EIF3CL
TBCB TMED7 CHMP6 SDE2 CPSF2 DTL NOP16 RSL24D1 TRAPPC8 RPS13 RPS24 CLTC EIF3I RPL5 CFAP298 SAP30BP PPP2R1A SF3B3 NOP14 RRP12 POLR3K CRCP EIF3B CIAO1 PSMG4
CHERP YKT6 NDC80 DDX54 POLR2D POLD3 PPWD1 ARMC7 DAD1 SOD1 INTS11 KIF18B HSPD1 CCT2 CDC23 DTYMK ERH RRM1 SNRPB RPL31 CDC7 WDR5 MCM2 PELP1 MAK16
WDR55 TUBGCP2 RMP64 RABGGTA KTI12 NUP93 CNOT3 RPL10A PRMT5 ELP5 GINS3 POLR2A RPS3A CDK1 RPS6 SPOUT1 ATP6V0B IMP3 TAF1C COPG1 RPAIN CHMP5 ALDOA MTBP RPN1
NARS1 RBM8A FOXD4 MED11 DHX37 SNRPA1 CDC5L ATP6V1G1 BUD23 SCD RPL27A POP7 RNMT NACA PMPCB CCND1 VMA22 KIF18A CTCF XPO1 ERCC2 SNRPC MED8 NELFB PRPF38A
POLR2E HNF1B DHDDS TCP1 ECD ARL2 RFC2 GINS1 BOP1 PCBP1 MNAT1 RPL18 GPN2 DUT XRN2 POLR1H GEMIN5 ALG2 PWP2 EIF4A1 XAB2 CDC42 NOP9 HSPE1 RBM22
DHX33 WDR75 RPS14 PCNA SUPT6H AURKB HEATR1 SRSF7 WDR77 RPS16 THOC7 TRIAP1 RPL7A RPS15A SUPT5H SYS1 PDCD2 BCL2L1 GPN1 GSPT1 YARS2 MAD2L2 ALG11 CDT1 DYNC1H1
SLC39A7 NOC3L CLNS1A METTL16 IARS1 DNAJC9 WDHD1 NUP205 VPS13D NIFK ALG1 RABGGTB URB1 SNRNP35 PPP1R8 TANGO6 RIOK2 RPS28 UPF2 H2BC11 RPL38 GGPS1 CCNH EXOSC8 BUB1B
GTF2A2 NOL10 PRPF31 DPH3 POLR1A ACTR1A TSR1 SNAPC2 NCAPD3 BYSL RCC1 PSMA7 POLE ATP2A2 AFG2A RPS17 PDAP1 HNRNPH1 GRPEL1 CHEK1 OSGEP RPS8 TRNT1 INTS9 SF3B4
PHF5A RUVBL2 NSF SNRNP25 GTPBP4 RPL6 INTS5 RACGAP1 SEC13 PDRG1 CARS1 NOL9 GTF2B DHX8 RPLP2 NHLRC2 LTO1 POLR2C NFS1 RNF4 HINFP ELP3 RPS27A SEC61A1 NAA15
RPS25 ELOB TRAPPC4 SSU72 SMC2 COPS4 HNRNPU EMC1 MCM5 ARCN1 RPL35 FNTB PMF1 KANSL3 MTOR ZNHIT2 GTF3A BMS1 LETM1 USP7 EIF5 RBBP5 RBM14 ECT2 LSM8
MDN1 SRSF11 POLR1F HNRNPC RPL15 RBM17 SPCS3 RAE1 QARS1 PRMT1 THOC3 TPT1 UBA2 GRB2 RPS3 PTPN23 NUS1 CHMP2A CWC22 HSPA9 EIF2B3 DCTN5 SF3B1 PRPF6 UBE2M
NDUFAB1 NOC4L NAA50 RRS1 FAM86B1 MIS18BP1 PPP1R12A POLD1 NOP56 DDX47 MVD UTP20 PSMC2 PSMB2 PLA2G10 PFDN6 SNW1 ALG14 PMPCA SNRNP70 PAK1IP1 MED6 FCF1 CINP ANAPC4
TXN RAD9A TRAIP SRSF1 CENATAC DCTN6 EMC7 PLK4 PDCD11 PSMC3 PELO PAM16 NDOR1 HSPA5 CLP1 PSMA2 RPL3 SUPV3L1 TRRAP ROMO1 ZBTB11 DBF4 NEDD8 SBNO1 MRTO4
FMC1-LUC7L2 TOMM22 EIF3A RPS27 TLN1 HAUS5 RPL36 CHD4 WARS1 ARIH1 NCAPG2 TAF7 PSMD6 SMN2 TTI2 TPX2 SRRM1 UBL5 PABPN1 AURKA MARS1 SNU13 SF3A2 SNAPC3 EXOSC7
NOP10 PRC1 NUP133 BUD13 UBE2L3 PPP1CA ANAPC2 TICRR DHX15 RBM25 KRR1 ELP6 MLST8 MRPL57 NDC1 RPL26 TBCA SEH1L PHB2 CSTF1 ELL DHPS NLE1 EIF3D NVL
ACTL6A TUBGCP5 RPS2 BCLAF1 PPP1R2 ACTR2 RPP30 CHMP4B RPA2 ZMAT5 PSMD3 H3C13 NOP2 NCKAP1 ZNF492 UBR4 CRNKL1 WDR12 TRAPPC3 PGD SF3B2 SART1 NOL7 ARGLU1 NSMCE3
RPA1 CPSF1 EIF3E ATP5ME WNK1 ANAPC1 CDK9 YJU2 WBP11 PRIM1 PFDN1 MDM2 OR4F4 BORA U2AF1 KCMF1 NUP88 PSMA4 EBNA1BP2 NUP155 CENPN PTPMT1 TTC27 PKM HDAC3
SAP18 NUTF2 USP5 UBTF RPS5 ISCU AK6 MCM4 RAD21 POP1 PPP1R15B SRP72 RPAP2 CIAPIN1 PCID2 C19orf53 SOD2 SDHD NAT10 SLC7A6OS POLR3B POLR1B DYNC1I2 SMC4 AKIRIN2
TUT1 MMS19 SRP54 NMD3 NUF2 ST20-MTHFS ELP1 DDX24 TERF1 NOB1 ATL2 DDX19A HMGCS1 INTS4 RPS12 TERF2 NAE1 HAUS4 POLR1E IARS2 METTL1 RBM48 RPL17 SENP6 SASS6
CDIPT MAT2A NRDE2 ELAC2 CENPK COPZ1 USP36 SPCS2 MRPL21 RSL1D1 TRAPPC11 SART3 NUP85 URM1 WDR1 PPIL4 HIRA MED17 RPL13 SPTSSA SMG1 SCFD1 GPN3 RPE COPE
EWSR1 TARDBP CTDP1 DDX42 RBBP4 RPS23 EIF2B2 IMP4 CFLAR RAD51D PPP4C RIOK1 EXOSC4 ZFP36L1 DR1 CCDC86 SPC25 CSNK2B RPL18A EIF4E CTU2 CDCA5 NAF1 GTF2H4 RBM39
SLU7 SNIP1 GNL2 SON CCDC174 TMA16 MRPL33 CHAF1A MARS2 LSM7 NELFA KAT8 FERMT2 HYPK CENPA KATNB1 NSMCE1 BRF1 NDE1 RFC5 INS GAPDH EFTUD2 DERL2 GMPPB
MRPS21 KRI1 MBTPS1 SSRP1 RPL34 MYBBP1A HAUS6 SHQ1 PNPT1 RNPS1 ANAPC15 SYMPK DDX51 RPLP1 CHORDC1 URI1 DDOST UBA3 FAF2 PPP2CA TTI1 RBBP8 ZC3H18 CHCHD4 UBE2N
ANKRD20A2P DNAAF10 FEN1 TP53RK THOC1 COQ4 SMNDC1 NCAPD2 ACTR6 CCNL1 MRGBP TMEM258 RRN3 COX17 IFITM3 EIF6 VPS33A CAPZB TBCC MRPL10 ATP1A1 KDM2A MVK PTBP1 GCN1
POLE4 GTF2A1 NBAS DNM2 PHB1 TARS2 DARS1 HMGCR RBAK-RBAKDN INTS6 NHP2 TNPO3 MRPL38 SACM1L SNRPG GRWD1 EIF3M DDX27 CCNK OIP5 C1QBP FXN PRODH2 SREBF1 SUGT1
MEPCE TELO2 PABPC1 ILF2 COPS3 NCBP1 MRPL16 TAF8 SLC25A28 METTL3 USPL1 SYF2 POLR2K AQP7 SNRPD3 TRAPPC5 WDR46 TFRC TUBG1 CDC40 DCLRE1B VMA12 SF3A3 SUGP1 RCC1L
VPS35 PPP1R11 IK CDC6 SEPSECS UBC EXOSC5 UTP3 UBE2S CDAN1 CACTIN TIMM22 MRPS23 LSM6 ZBTB35 EPRS1 CUL1 SNUPN ZNHIT3 TUBGCP3 PPP1R10 AHCTF1 TIPIN RPN2 MCM6
NRF1 PSMC1 NUP54 PABIR1 CRKL MSTO1 CDC37 DNAJC11 NOP58 HNRNPA2B1 PTK2 DHFR TOP3A PRELID3B HSF1 RPF1 INTS7 DMAP1 PSMC6 KAT5 EIF3F AFG3L2 HAUS3 ILF3 DDX11
RBM19 TBL3 POLE3 NUDC DDX10 RAD17 TGS1 EIF2B4 HSPA14 EEF1A1 PCF11 POLD2 SLC2A1 RFT1 POLR3E CMTR1 ACTR10 ABCE1 PSMD11 EXOC8 UFD1 USP8 CFDP1 MFAP1 ICE1
DCTN2 COPS8 ZNF559 ABCF1 KIN KIF2C CKAP5 FBXO5 KIF23 RANGAP1 ZNF830 SLC35B1 ANKRD49 HARS1 RPA3 OST4 WDR3 EXOSC3 DOHH EXOSC10 CHCHD2 RBM28 TFAM RPRD1B ISY1
RRP15 RPS15 XRCC3 PRPF4 RPP14 EXOSC2 PTPA PPAN ACTR8 LSM4 ARPC4 CNOT1 VPS51 MRPL43 UQCRH PRPF3 ISCA2 GINS4 TSC22D2 DDX23 HJURP RAC1 GPI CNIH4 POLR3F
SEC16A SETD2 UFM1 RMI1 MPHOSPH10 NUBP1 TOMM40 PSMC5 PGS1 SETD1A PAX8 CENPT CCT5 SEC63 TADA2A NBPF3 VPS18 IPO9 RRP9 TUBA1C RGPD6 ZNF236 SRCAP ATP6V1D SNRNP27
HAUS8 SEC61G ANAPC5 ACTB STRAP NOM1 OR1E2 IPO13 CHTF8 UTP25 NSA2 CUL2 PPP1R7 CSTF3 ZBTB17 RPS7 CEP131 CPSF3 UPF1 RUMY2 ZNF574 PSMD1 NUP153 CAP1 ORC1
NUBP2 ARMC5 LSM3 ATF4 FAM25G NCAPH2 PIK3C3 GEMIN6 TXNRD1 LSG1 NAA25 SNRNP40 MED9 RPL28 KDSR MED22 WWTR1 GET3 KRABD5 GGTLC2 PFN1 GPS1 SRFBP1 MAX PEX1
IPO11 MED4 VPS41 VPS54 GEMIN4 MED26 COPS2 EIF2B1 BANP PPIA DOCK7 SRSF10 NOLC1 SMG5 MYH9 CMPK1 ENO1 TEX10 RBBP6 COG2 COA7 TIMM13 OTOP1 EXOC1 ATP5F1D
ATRIP SNF8 MICOS10 TPI1 NXF1 CSE1L METTL14 SNRPB2 BDP1 TBC1D3B ABHD11 NPLOC4 TGFBRAP1 YEATS4 TKT MRPS5 SLC35E3 RPL23A PDCD6 PFDN5 BANF1 AP2S1 RICTOR MAGOH CYB5B
RNASEH2A GET1 KANSL2 TIMM29 NOTCH2NLA ZNF676 SKA3 EIF5A EEF1G LTB4R2 TOPBP1 RPTOR TOE1 DNAJC8 GTF2E2 UQCRC2 NPM1 SUPT16H PPARGC1B CTNNBL1 SMG6 ANKFY1 BEND3 GTF2E1 LCE1C
BAP1 GTF2F2 SEPHS1 TMED2 NUDT4 PGAM1 EIF2B5 INCENP STX18 SEPHS2 RIC1 ZNG1C HSD17B12 MRPS34 GOLGA8K ZNF687 ALYREF ICE2 CERS2 PSMD13 PAF1 THOC5 HNRNPM FARSA CEP192
FIP1L1 SEM1 PNO1 XPO5 TSPYL5 CWF19L2 UTP18 DNAJA3 CEP43 TUBGCP4 NPAT TACC3 POLR2F EFL1 MTPAP RNASEH2C PREB SGO1 ELOA3BP HAPSTR1 YPEL5 BUB1 PLRG1 RAD1 NUP35
YAE1 NPIPA1 SURF6 NSD1 CHCHD1 RBMXL1 DDX21 CCT8 EIF4A3 TBCD NFYC SKIC8 SPDL1 TUBA1B METAP1 KRTAP4-7 TSEN2 EIF4G1 ANAPC13 SPATA31A6 TIMM23 ZNF511 EIF3H PSMD2 H2AZ1
TSEN54 PSMB7 PMVK MRPS6 NMT1 PSMG3 ELP2 RPS21 STARD7 AAMP TPR PRKRIP1 DDX18 NAPA MRPL49 DPH6 ELP4 RBSN KRTAP5-7 RPS18 SCNM1 BRIP1 ARF6 BCAR1 DDX6
SRP9 AATF NDUFS5 FNTA UFL1 ZNF816-ZNF321P DIS3 GBF1 RBM4 CENPH U2SURP SPRING1 RPSA TM7SF2 COX7C ALG12 POLR2H GNB1L PES1 CCAR1 H3-3A TAF1D POLR2G DRAP1 TOP1
ZNG1B MST1 PKMYT1 EEF1B2 E4F1 DENR RARS2 MSRB1 ZNG1E MCM3 NUDCD3 WDR83OS RPIA MOCS3 LINC03124 RTTN ATP5F1B PSMG1 CFAP20 GSTT2B NDUFB6 VCPIP1 CHMP7 OSTC MRPL4
SMC3 METAP2 H2BC18 ESF1 STON1-GTF2A1L GNL3 CCT7 TTF2 TLCD3B RNF8 GOLGA6L1 MED19 TUBB8 NKAPD1 DDX20 EIF4G2 IPO7 GTF3C5 SRRT ZC3H8 MRPS22 USP10 NUP107 GMPS DCTN3
SRRM2 MRPL12 POLR3D METTL17 CTR9 RPL37A TEDC1 ESPN ACD PWP1 GARS1 CARM1 BRCA2 RAB6A TICAM2 GFER SAXO6 CYC1 TRIM49C SAMD4B MRPS24 SARS2 WDR70 TOR2A ATR
PPA2 TRMT5 EXOSC1 CCDC78 GFPT1 PRKRA FDXR COQ2 TOMM20 RPL30 UBE2I OR11H1 PARD6B ACTG1 MCM3AP AP2M1 EIF1 MRPS11 ZFC3H1 EP400 ZNF207 GPX2 BRD4 GTF3C6 SLC25A3
LTV1 TTK MRPS27 MAU2 P3H4 RCL1 PPIL2 ARF1 AGAP6 EMC4 KLC2 SYT15 MRPL17 NUP98 MARK2 H2BC13 COX5A RINT1 PC NCOA4 SUPT3H UNC50 COIL STIL SRP68
TTC1 UBE2G2 HSCB CDK11A MZT1 H2BC4 CEBPZ WDR4 COX11 JMJD6 STX5 ARGFX UTP23 VPS4B DLG5 MED10 NAPG TBP CENPX ZNF317 PSTK POLR3C PAGR1 ATP5MF PRDM10
DYNLL1 VPS28 NUCLEOLIN JUN COASY MRPL34 CLCC1 ATP6V1E1 HECTD1 NFRKB BRAT1 DICER1 MYCBP TADA1 HMGN2 HGS ABL1 EFR3A ATP5F1E MRPL27 GAR1 ACIN1 DRD5 MRPL53 TAF5
MED7 MTRNR2L8 CCNB1 SLC1A5 ACTR5 MRPS26 ZW10 PARS2 OR5K2 MED28 RPF2 PRRC2A ARFRP1 ATP6V1C1 SLC15A3 YEATS2 TUBB4B NUP62 RGP1 USF2 H2AC20 SF3B6 ALG1L1P INTS1 MBTD1
NOC2L SIGLEC14 TAF10 ZFP69B H2BC14 DHX9 COG7 DSN1 FARS2 EXOC5 PRAMEF17 GEMIN7 MRPL3 ZWINT PPP6C DLG1 YJU2B EEF2KMT PPRC1 SPDYE2 MRPS7 FUT2 C17orf58 CCT6A POLA2
SERBP1 PPAT GOLGA6A SAMD4A KRTAP4-2 MAD2L1 VKORC1L1 RPL36AL VMP1 THAP11 CXCL12 SEC62 PPP4R2 DDX59 PDCD5 ACLY LARS1 TRA2B OXSM EPOP MTRNR2L1 SNAP23 KDM8 QRICH1 WDR25
STRN4 PSMG2 THG1L CDC73 SRF EIF4EBP1 COG8 NOL8 NGLY1 SREBF2 UCHL5 STAMBP THOC6 ATP6V0E1 ESRRA PYROXD1 PSME1 DPY19L2 FBN3 MIS12 PSMD12 AQR DCPS PDZK1IP1 RPUSD4
NCLN CDK6 ZBTB7A PPIH C19orf25 RAB5C STT3B EDC4 GLRX3 MIB1 MANF VEZT PI4KB USP17L5 POTEG GTF2H1 RTRAF GRK6 PNN CEACAM6 POP4 NOPCHAP1 TEN1 PYM1 MRPL32
STAT5A MCMBP 729574 NPIPA5 BRD1 NFKBIB PCDHA4 CFD RHOQ UBAP1 DLST RPL26L1 ZNF253 UBE4B ITGB5 TMEM240 ARF4 MFN2 DOLK FTSJ3 IDI2 MBD3L2 HMGB1 DIDO1 CYS1
PDS5A KRT17 LAMTOR4 YY1 HK2 MGAT1 FAM229A PARD3 XRCC5 RHPN1 TBCE EXOC3 PI4KA CDK12 AKIRIN1 PGPEP1 UQCC1 MRPL35 ZNF506 NFYB POLR1G CFL1 RARS1 ARPC3 SDHA
UTP11 MRPL18 H2AC12 ATP5MG C1QTNF4 CTNND1 NAGLU CDRT15P3 DYNC1LI2 NDUFA11 TIMM44 UQCRFS1 POLG2 MZT2A HNRNPUL2 PDCD7 PPP2R3C COQ7 PAXBP1 GTF2H2C ZNHIT1 AGAP5 LENG8 TIAL1 DHX16
KMT2D DHX36 CCP110 INTS14 DNM1L ATP5PF DDX28 CNOT9 LRRC37B CPSF6 PRPF40A CYP2A13 CHKA RPL13A KIF14 SAMD12 MRPL2 RTCB CDH2 FOXL2 DNTTIP2 TXNL4B SUDS3 CXXC1 MED18
YBX1 DCTN4 PGLS RPP25L RANBP2 DAP3 RNF103 KNTC1 PHKG1 PPP1CB ITGAV GTF3C1 TMEM130 INTS8 DPH2 CBLN1 PSD4 TESK1 AURKAIP1 DPM2 AAAS RPAP3 MRPL15 KRT16 NUCB1
PTCD3 TAF2 TSG101 ATP5F1A SUMO2 VPS37A B4GALT5 WDR48 TAOK2 NTF3 INTS10 PTCD1 LPA CENPP CACNB3 COPS9 PSMB1 MKRN1 PPME1 PRAMEF6 CDK2 MRPS9 PDPK1 RPL41 NAA35
GET4 CYP4F11

Screen: Cell-essential genes in UOK101
To identify gene hits at an FDR < 0.05, ORCS estimated FDRs for the CERES Avana dataset using customized gold-standard positive and negative sets of genes. The custom positive set included genes essential in at least 90% of cell lines in both the CERES Avana dataset (PMID:29083409) and the 10 lines included in Bertomeu et al. (PMID:29038160). The custom negative set included genes essential in zero cell lines from one of the two datasets and in <=10% of the other dataset.
Cells: UOK101 (Renal Cell Carcinoma Cell Line)
Setup: Timecourse, 21 Days
Phenotype: cell proliferation
